Organism: Homo sapiens
Source: ChEA3 benchmark signatures
Content: genes that go up after a single transcription factor is knocked out, knocked down or overexpressed (GEO study)

Genes (379):
RBMS1, RHOC, CCNI, UBE4B, UBE2R2, NOTCH3, STMN3, UBE2D3, EIF4G2, RBFOX2, RPS21, MYL12B, SON, COL1A2, RAPGEF1, FTH1, ADGRL2, ZBTB10, SLC9A6, MCFD2, RDH10, KANK2, TNFAIP1, CTSA, RPS24,
POGLUT3, RPS27, ARPC1A, RPL37A, ENTPD6, GPAT4, SEPTIN7, APP, GRINA, RPLP1, ARFGEF1, ATP13A3, ANXA6, POLR1G, SETD5, TIPARP, ANXA2, OGA, RSL24D1, ENTPD4, ANKRD52, PJA2, RPS13, RPL23, CD24,
DCAF6, TM9SF2, PFN2, GNS, RPS25, WNK1, SEPTIN6, TMED5, PTP4A2, RPS15A, EXT1, STT3B, HEG1, PRDX1, MT-ND3, AGPAT5, TTC3, FBN1, DNAJA1, NRAS, PPP2R1B, VDAC1, CBX3, EIF3H, ACTA2,
ADAM9, LASP1, CAV2, HSP90B1, ITGB1, PLS3, PPP2CB, PABPC1, FERMT2, NQO1, CSDE1, ERO1A, KIAA0319L, PPP3CB, ARL8B, ARHGEF10, WLS, TIMP1, EIF3E, ARHGDIA, TUBB2A, DDAH1, YWHAB, RPS14, TMEM245,
RPL4, SARAF, SCRN1, CYP1B1, TGOLN2, WWP1, SIPA1L2, COL3A1, UBE2V1, RHOA, PTPRK, TTYH3, DAG1, FAT1, ENAH, GOLM1, MAPRE1, RDX, NUP58, NCSTN, RPL32, KIF3B, RPL5, ZDHHC20, ARF3,
SLC25A6, RAP2C, CALR, SFXN1, SURF4, CALD1, UGCG, CDC50A, UTRN, MAP4, RPLP2, RPS7, HDLBP, RPL37, CD164, EEF1A1, MARCKSL1, RPL23A, CLU, LAMP1, PON2, RPN2, COLGALT1, MT2A, ADAMTS12,
SFRP1, RPS10, ASPH, WDR1, RRBP1, RPS6, ITGAV, NXN, YWHAE, KCTD20, ESYT1, NPTN, CNOT7, RPL21, WASHC5, VAMP3, RPL3, PXDN, KLHDC3, HSPA8, AXL, RPL18A, CCN2, OLFM1, KDM5B,
UBL3, MYL9, FNDC3B, CHD3, PLAU, MGP, RPL7, AP2B1, ADAM10, CRIM1, LAPTM4A, TUBA1A, DEPDC1, CLSTN1, SUSD5, NOTCH2, IGF2R, VPS35, TMED10, RPS8, EIF3L, DDOST, ARL6IP1, DSTN, VCL,
HIPK3, DAPK1, GALNT18, PTK2, TPM3, ZNF532, GTF2I, MAN1A1, ERLIN2, CFL1, MYL12A, PRRC2B, PPP1CC, COL1A1, TPM4, HOMER2, TGFBR2, TNC, PTPRG, BSG, KIF1C, GNAI3, ZNF217, CCN1, OSTM1,
MXRA5, CAND1, SH3BGRL, SLC25A3, GNG12, ATP6AP1, STXBP5, CDV3, THBS1, GALNT10, MATR3, GPR180, FNDC3A, GPR107, RPL30, STMN1, HSPA4, PRPF8, ACSL3, HSPD1, GABARAP, KIF5B, BMI1, CDK6, EIF4B,
RPL26, TNPO1, TM9SF4, SHC1, SERINC3, MMP2, TRAPPC1, TPM2, MT-CO3, CNN2, CDC42, PTPN14, GMFB, PBRM1, SPARC, RPS3, NUCKS1, RPL7A, CLTC, DICER1, TPT1, B2M, GABBR2, ANXA5, BZW1,
VIRMA, RPS3A, DYNC1LI2, PAFAH1B1, TRAM1, RPL39, COL5A1, RPS4X, RPLP0, PEG10, EML4, APLP2, PRRC2C, PDIA6, LRRC58, PLD3, RPS23, PTTG1IP, SUN1, LARP1, KIAA1549, SRP9, ST13, DDB1, ENC1,
ATP5F1E, BMPR2, IL13RA1, P4HB, ATP5F1A, SERPINB8, TMEM64, IPO7, RTN4, NPM1, GRN, FXR1, IQGAP1, ANLN, EEF2, CTNNA1, S100A10, PEDS1, CEMIP2, TNRC6A, ELOVL5, RPL9, GALNT2, SPART, UBE2Z,
CTNNB1, KATNAL1, RPL31, MINK1, CAPZB, SCGB1D1, TMBIM6, CALM3, RPL22, LPP, FGFR1, MYH10, ITGA5, ALCAM, HSPA5, RPS20, ADAM19, DBN1, SEC31A, TNS3, ATP2B1, SEC61A1, DCAF7, HMGA2, SSR2,
RPL11, SREBF2, SRPRA, REEP3, SERBP1, HNRNPA1, PNRC2, COL4A5, CALM2, SLIT3, YME1L1, TPM1, ABI2, SELENON, IGF2BP3, DCP2, MORF4L1, ARPC5, RPL15, YWHAZ, LAMP2, KDELR2, RPS27A, EIF4EBP2, RPL13A,
RPS11, NAP1L1, RPS29, PBXIP1

Experiment: FOXQ1 SIRNA BT549 HUMAN GSE79586 RNASEQ UP
